# RUNX1 (DataSet_01_93)

Organism: Homo sapiens
Source: KnockTF
Method: differential expression after knockdown or knockout of a transcription factor or cofactor; direction is not given

Most changed genes, in the source's order (500):
CLC, BPI, LCP1, RNASE3, ABCA1, ADGRG5, HSH2D, CST7, CAVIN1, CTSG, LTC4S, RNASE2, TYROBP, PRG2, CKB, AP1S2, LAT2, PPP1R27, NFE2, ADGRE2, IGFBP7, PLAC8, CD82, CEACAM6, CFC1B,
LAPTM5, LGALS1, NKG7, FCER1G, ZNF467, S100P, CTDSPL, ADRB2, ARC, S100A11, HCST, HCK, SLC2A3, GPR160, MCU, NDFIP2, AIF1L, TLE4, EGR1, SRGN, ARHGAP5, IGFBP4, AOC1, ID2, CCNA1,
SUCNR1, RAB3IL1, PTGER2, CBS, PRAM1, NDRG1, AQP3, LOXL3, TNFSF10, ADGRA2, ZBTB16, ITPKA, TNFRSF21, RAB38, VWCE, OGG1, TNFRSF14, TSKU, CD84, HSPB1, TAL1, HLA-DRA, COL23A1, RPP25, HLA-E,
NINJ1, HDC, ANXA1, OSBPL5, TUBA4A, DEPTOR, CCDC81, ENG, LILRA2, LST1, CTXN1, SLC45A3, TESC, PARVG, CEBPE, PLCB2, ARHGEF3, FCGR1A, PTPRF, FSCN1, PIWIL4, SLC38A1, SLC8B1, GABARAPL1, FLT3,
FAM81A, CCL5, NPW, ASIC1, DAB2, NRXN2, LRG1, LY6E, NRGN, MNDA, GBP2, ARHGAP1, SPAG6, CHST12, PIWIL3, PRG3, TSPAN32, ALCAM, NBL1, PGM3, SLC39A14, ABCB10, SLC48A1, BTG1, NPAS1,
ZBTB46, ITGB7, RETN, ATP6V0A1, PTK2, ANPEP, HLA-DPA1, ARSB, DUSP5, PRCP, NMU, SLC41A1, FBP1, MEF2C, MAD1L1, MTARC1, DAPK1, MARCKS, NCF2, VIM, QPRT, TUBB4A, RNF175, LTBR, CAT,
PTAFR, SAT1, ARID5B, TNNT1, ARHGEF18, TRIB1, FJX1, ATP8B4, SLC39A11, ME1, PACSIN3, RASGRP2, SEC11C, SIPA1, GAL, CIB3, LOC153684, ARAP3, SEC24D, SELPLG, ITGB2, ABHD8, GALR2, SNTB2, MBP,
SLC44A1, LY86, ACP5, ASGR1, FCGR1CP, MPC1, PROCR, OSM, DNAJB9, DUSP6, MIF4GD, RCSD1, JUP, RABAC1, THAP4, TLNRD1, CACNB3, ECM1, TMBIM1, CD63, IL27RA, CD47, ATG16L2, FUT4, RAB37,
PEA15, SLC46A3, CERS4, FHL1, CTSA, S1PR3, FAM171A1, PTPN12, VAMP8, PTGIR, PLP2, RRP1B, CMTM8, CD244, ROGDI, ARHGAP4, MS4A3, LRRC8C, CORO2A, PITX1, SLC25A23, CD52, MYO1F, GHRL, CEBPA,
PRKAG1, FUCA1, ISYNA1, SERINC2, ORAI1, NUCB2, FOXC1, MUC1, TESPA1, LYN, ENPP2, ARHGAP22, PECAM1, BST2, PLPP7, IGLL1, VASH1, HBQ1, HPDL, SLC16A10, BBS2, FLNB, LONRF1, GSE1, OFD1,
SLC1A4, CHSY3, DLL3, P2RX1, LTA4H, SYTL1, CD93, THBS4, RAB11FIP3, SLC31A2, RALB, STMN3, S100A8, FAM89A, SPACA6, PDZD8, NLRP3, LOC338758, BTG2, CDH26, PLIN5, STAC, S100A6, MFAP4, COLGALT2,
TSEN54, GEMIN5, CYP1A1, ERF, PMM1, SLC22A4, FBXO6, ST3GAL6, NAT14, CHST13, SH3BGRL3, SELL, TP53INP1, DDN, SSBP2, RASSF7, AKR1B1, IFI16, SCARNA20, RWDD2A, RASGRP3, NUDT14, MSX1, SAMD5, ICAM3,
MIR586, SV2A, KLHL24, EDEM2, FES, MCUB, LZTFL1, FUT7, EARS2, PSTPIP2, LAMA5, MFSD6, MAP3K8, MARCKSL1, MAGEF1, MXD4, TIMP1, NEIL2, WWC1, ARHGAP30, SAMSN1, LOX, MYBL2, IL17RB, ATP2B4,
TARP, MTHFD1L, GLI2, CCN3, USP13, VAV1, RHBDD2, PAQR7, PTGS1, ZNF702P, PDE6H, SLC10A3, ADA, PLPPR3, STARD8, PALM, SLC2A14, TRIB2, CEP70, ITM2C, MAN2B2, ZNF860, FHOD1, CMBL, ELF4,
MAP1S, PFKM, CNIH4, MACROH2A1, SACK1D, SLC36A1, EGLN1, NEURL1B, RASSF2, LHFPL6, ENTPD7, CCT6B, NCKAP1, TMEM100, SIRPA, TMEM216, FLJ90757, MAPK12, STOM, CTCF, IL17RA, BNIP3, RASSF5, SIPA1L2, SNHG4,
VRK2, FGR, GNA15, NCAPG2, BCL2L1, FAM107B, PAM, TRIB3, RPS6KA4, TIPE1, PMP22, PNPLA2, POU4F1, CFLAR, TMEM205, PPP1R16A, TCEA3, EEIG2, KLRG2, YPEL5, PNCK, PTMS, SLITRK5, ALDOC, SOX18,
H2AC20, ALDH3B1, HNRNPH2, CCND3, EVI5, FARSA, SPINK4, CDC42EP4, LCP2, IRAG2, PTPN22, ECHDC3, TNFRSF1B, AIF1, MFHAS1, PAPSS2, PXK, NUDT8, KISS1, LOC93432, SERTAD2, MMP15, PKN3, CTNNAL1, PIMREG,
SLC16A7, TLCD5, P2RY11, HYAL3, RAB13, CHRNA6, C3AR1, GBA1, ARHGAP10, TBC1D4, SCARB1, PTGER4, BOLA2B, GPT2, GYG1, SLC6A6, LRP4, ST6GALNAC6, ZNRF3, GCA, RCL1, ASRGL1, ICAM1, LYZ, SNTB1,
PIGV, GPR107, CSTA, ZCCHC14, BIRC2, IGFL2, CD74, CHCHD6, FBXO31, BIN1, HOMER2, SFXN1, CXCR4, ZFP36L2, MYO1G, NAA38, PPP1R3C, SH3TC1, HLA-DRB6, RAC2, LOC388588, MYD88, CEBPB, ADCY7, ANKRD50,
ADAMTSL4, SURF1, VAT1, PPM1M, CLCN7, AHNAK, CERCAM, CDC34, CPA3, ADRB3, IRX3, HHEX, ALOX5AP, SLC19A1, ANXA9, TYRO3, SDF2L1, MAP4K1, TEF, DIPK1B, GBE1, YIF1A, PRDM8, RHOU, APOBEC3G
